Gene set: Omeprazole-30 mg/kg in Corn Oil-Rat-Liver-1d
Species: Rattus norvegicus
Database: Enrichr library DrugMatrix
Set type: genes differentially expressed in rat or human cells and tissues after a compound
Resource: https://ntp.niehs.nih.gov/drugmatrix/

Up-regulated or higher (292):
Abhd14b, Acaa1b, Acsl4, Acsm2, Adamtsl4, Adh1c, Adi1, Aifm1, Akr1a1, Akr1d1, Akr7a3, Alad, Anapc2, Anapc5, Angel2, Anp32a, Apoa1, Apoa2, Tat, Atp5f1a, Atp5mc1, Atp5mc2, Bcas2, Bckdhb, Bet1,
Bkgd, Blmh, Bsg, Btf3, Btg2, C1qbp, C4bpa, C9, Ca3, Cacng1, Calm3, Carhsp1, Cavin3, Ccdc47, Ccl6, Ccs, Cd1d1, Cdk1, Cdkn2c, Cdv3l1, Ces1c, Ces1e, CES5, Chtopl1, Clns1a,
Clpx, Cmpk1, Coa5, Cope, Copz1, Cp, Creg1, Csad, Csrp3, Cth, Ctsc, Cyb5a, Cyp1a2, Cyp2c22, Cyp3a23-3a1, Cyp51, Dctpp1, Degs1, Dimt1, Dmgdh, Dpys, Dram2, Echs1, Eef2, Ei24,
Eif2s2, Eif4ebp1, Emc3, Enc1, Ephx1, Erlin1, Erp29, Esam, Etf1, Exosc4, Fads1, Farsb, Fdft1, Fmo5, Ftcd, G0s2, Gars1, Gbe1, Gck, Gdi2, Gfra3, Glyatl2, Grpel1, Gsta2, Gstm1, Gsta3,
Gtf2h5, Hacl1, Hadh, Hbs1l, Herpud1, Hikeshi, Hipk1, Hmg20b, Hmgn1, Hnrnpk, Hnrnpm, Hprt1, Hrg, Iars1, Immt, Inpp5f, Insig2, Itih3, Itih4, Itm2c, Jade1, Kctd9, Kdelr1, Kifc1, Klf15,
Klkb1, Klrb1f, Lamtor2, Lcat, Ldha, LOC120101643, LOC685548, Lrp2, Maf1, Mal2, Mat1a, Mbl1, Mif, Mpc1, Mrfap1, Mrpl43, Mrps16, Mrps25, Mrps7, Mtmr7, Mtr, Nap1l4, Ncln, Ndufa5, Ndufs7,
Nfe2l2, Nipsnap1, Npm1, Nptxr, Nqo1, Nr0b2, Nr2f6, Nupr1, Oplah, Oxa1l, P3h4, P4hb, Pabir1, Pacc1, Pah, Pck1, Pemt, Pfdn1, Pfdn5, Pfkfb1, Pfkm, Pgrmc1, Pklr, Plau, Plbd2,
Plg, Pnrc2, Poglut3, Ppa1, Ppm1a, Ppp1cc, Ppp1r3c, Ppp2r1b, Prdx1, Prkd3, Proc, Prodh2, Psat1, Psen1, Psma1, Psma2, Psmb10, Psmb7, Psmc5, Psmd2, Psmd3, Psmd4, Psme1, Ptgr1, Ptpn12,
Puf60, Rabl6, Rack1, Rarres2, Rbbp7, Rbis, Retsat, RGD1564906, Rnf10, Rpl12, Rpl18, Rpl39, Rpl6, Rps10, Rps15, Rps19, Rps20, Rps3a, Rpsa, Samd13, Sar1b, Sccpdh, Scp2, Sdf4, Sec22a,
Selenbp1, Selenop, Serf2, Serpina3c, Sert1, Shfl, Shmt2, Sigmar1, Slain2, Slc10a1, Slc19a2, Slc22a1, Slc27a2, Slc2a2, Slc38a4, Slc3a2, Slc66a2, Slc6a13, Snrpel1, Snw1, Sod1, Sod2, Spcs3, Srrm2, Stap2,
Stard10, Stbd1, Steap3, Stmn1, Stmp1, Stradb, Sub1, Sult1e1, Taldo1, Tars1, Tent2, Tfrc, Timm21, Timm23, Tmbim6, Tmem205, Tmpo, Tnfaip1, Tob2, Tprg1l, Trap1, Trim28, Tuba1b, Tubb4b, Txn1,
Tyms, Ugdh, UGT1A6, Ugt2b15, Upb1, Urah, Usp18, Usp5, Utp3, Vdac3, Wbp2, Wdr83os, Xpo7, Xylb, Ywhah, Zfand6

Down-regulated or lower (308):
Ssx2ip, Alb, Cyp2c11, Mtarc2, Apoa5, Hspb3, Ppcs, Sds, Tm4sf4, Gamt, Atp5f1c, Pkdcc, Hsd17b10, Lrp1, Icam1, Faap24, Cycs, RT1-Da, Wfdc2, Dpyd, Vkorc1, Sdcbp, Ip6k1, Cox7b, Prdx2,
Furin, Emc10, Popdc2, Pgk1, Acta2, Echdc2, C18h18orf32, Npc2, Fbxw5, Ttn, Rai14, Fmo1, Adipor2, Mdh2, Eci3, Myd88, Rnf7, Prdx4, Uqcrh, Minpp1, Ltap1, HSD3B, RT1-DMb, Ang, Cmc1,
Hmgcs1, LOC302085, C1qa, Tsku, Nr1h3, Rps6, Enpp2, Vps51, Mgst1, Bola1, Rida, Hoga1, Snrnp25, Pon1, Acads, Acss2, Ndufb8, SULT1C1, Dgat2, Dus1l, F5, Fth1, RGD1561181, Pxmp2, Haao,
Id3, Ppp2ca, Rpl23, Cyp4f6, Notch2, Cisd1, Tmem97, Clp1, Pts, Adora3, Pecr, Arf5, Phlda3, Akr1c14, Micos10, Atp5mf, Smim14, Agt, Otc, Hao2, Acad8, Serpina3n, Cdo1, Aox1, Dio1,
Tmem176a, Pbld1, Mgat4b, Rbp1, Pccb, Glul, Eif4a1, Acadvl, Cd302, Babam2, Rhot1, Abcc2, Tcp1, Manf, Sdc2, Atp5po, Tmed9, A2m, Ndufa3, Spon2, Ube2b, Tmed10, Vps29, G6pc1, Slc37a4,
Rbm25l1, Fabp1, Rpl10a, Mst1, Selenow, Hmgcr, Map2k5, Capn15, Sec63, Vtn, Gjb1, Amfr, Tbca, Hspa5, Acox1, Helz2, Cul3, Serpina3m, Tyrobp, Hacd2, Nedd8, Klf9, Plrg1, Rtcb, Tst,
Rab11a, Fbxo7, Idi1, Acadl, F10, Ndufb11, Clu, Tmed7, Psmb3, Psmd5, Rps8, Gnmt, Mrps24, Serping1, Aadat, Acsl1, Dapk1, Plk2, Phpt1, Esd, Mrpl28, C4bpb, Plekhb1, Alas2, Pigr,
Slc38a3, Hadhb, Ndfip1, Cd74, Lipc, Ivd, Pnp, Aldh3a2, Gorasp1, Mgat3, Katnbl1, Ace, Tacr1, Rpl32, Plac8, Fgb, Cyp3a18, Msmo1, Prph, Pttg1ip, Rab5if, Hsbp1, Psma5, Ugp2, Nsdhl,
Decr1, Dohh, Rrp7a, Nlgn2, Cfi, Lamp2, Sparc, Fabp7, Pgap6, Tspan12, Glod5, Rpl10, Gstt3, Serp1, Clpp, Htra1, Cops9, Cyp2f4, Perp, Banf1, Apoc1, Sult1a1, Zfp260, Cd14, Tsc22d1,
Stac3, Ahcy, Ddc, Nrep, Slc25a30, Ankrd13c, Osgin1, S100a16, Rheb, Msl3, Cyp2c6, Mvd, Grhpr, Sult2a1, Adtrp, Prelid1, Mtarc1, Dnpep, Hp, Dusp2, Isca2, Rdh16, Cela1, Hspa8, Acadm,
Peli1, Hspe1, Asic3, Hmga2, Nit1, Eif5b-ps1, Insyn1, Eef1b2, Fbxo9, Dnase1l3, Spp2, Pth2r, Dnajc15, Agxt2, Fasn, Scn4a, Ehhadh, Gc, Psmc2, Naxd, Tram1, Acaa2, Apcs, Baat, Atp5mc3,
Aldh6a1, Ghdc, Adra2b, Apoe, Avpr1a, Ndufb5, Cpb2, Tpt1, C3, Mvk, Ephx2, Dhtkd1, Bpnt1, Rbm8a, Ak3, Kcna2, Rnaset2, Etfb, Mxd4, Polr2i, Guk1, Churc1, Cd8b, Igfbp3, Srm,
Tnf, As3mt, Zfp36l1, Hsd17b6, Cltc, Plpp3, Pitpnb, Fcna
